Organism: Homo sapiens
Source: Enrichr library LINCS L1000 Chem Pert
Set type: genes differentially expressed after treatment with a drug or compound
Resource: https://clue.io/

Up-regulated or higher (19):
- BID (BH3 interacting domain death agonist)
- HOXC6 (homeobox C6)
- DOCK9 (dedicator of cytokinesis 9)
- GAS1 (growth arrest specific 1)
- DDIT4 (DNA damage inducible transcript 4)
- AHNAK (AHNAK nucleoprotein)
- ITM2A (integral membrane protein 2A)
- FABP5 (fatty acid binding protein 5)
- ACSL1 (acyl-CoA synthetase long chain family member 1)
- PIK3C2B (phosphatidylinositol-4-phosphate 3-kinase catalytic subunit type 2 beta)
- TSC22D3 (TSC22 domain family member 3)
- HMOX1 (heme oxygenase 1)
- HBB (hemoglobin subunit beta)
- SOD2 (superoxide dismutase 2)
- AUTS2 (activator of transcription and developmental regulator AUTS2)
- BHLHE41 (basic helix-loop-helix family member e41)
- ASNS (asparagine synthetase (glutamine-hydrolyzing))
- DLK1 (delta like non-canonical Notch ligand 1)
- BAMBI (BMP and activin membrane bound inhibitor)

Down-regulated or lower (21):
ANXA4 AOC1 DUSP4 EGR1 FOSL1 GPRC5A HNMT IER3 ITGA4 L1CAM MAFF MYC PHLDA1 PHLDA2 S100A7 SLC16A3 SLC3A1 SPR THBS1 TMEM158 TOX

Gene set: LJP005 BT20 3H-PD-184352-10
